# Cancer cell response to natural killer cells in K-562, NK (activated natural killer) cells 100.0 M

Organism: Homo sapiens
Source: BioGRID ORCS
Library: CRISPRn (Settleman, 2019) (CRISPRn, knockout, Cas9)
Format: Pool, positive and negative selection
Genes scored: 20454
Analysis: MaGeCK
Hit criterion: Score.2 (FDR) < 0.1 OR Score.4 (FDR) < 0.1
Study: Pech MF (2019), PMID 31452512

authors screened for genes whose loss sensitized/protected K-562 cells to natural killer cells

Hits (23):
- NECTIN2 (nectin cell adhesion molecule 2): MAGeCK neg score 1.32e-10
- PTPN1 (protein tyrosine phosphatase non-receptor type 1): MAGeCK neg score 1.69e-08
- SKIC8 (SKI8 subunit of superkiller complex): MAGeCK neg score 1.09e-07
- PCGF1 (polycomb group ring finger 1): MAGeCK neg score 1.19e-07
- TSC2 (TSC complex subunit 2): MAGeCK neg score 3.19e-07
- MMGT1 (membrane magnesium transporter 1): MAGeCK neg score 6.77e-07
- CDS2 (CDP-diacylglycerol synthase 2): MAGeCK neg score 6.88e-07
- ATXN7L3 (ataxin 7 like 3): MAGeCK neg score 7.85e-07
- SMARCA4 (SWI/SNF related BAF chromatin remodeling complex subunit ATPase 4): MAGeCK neg score 1.31e-06
- GEMIN4 (gem nuclear organelle associated protein 4): MAGeCK neg score 1.67e-06
- NOP10 (NOP10 ribonucleoprotein): MAGeCK neg score 1.89e-06
- DCAF15 (DDB1 and CUL4 associated factor 15): MAGeCK neg score 2.11e-06
- PTPN2 (protein tyrosine phosphatase non-receptor type 2): MAGeCK neg score 2.7e-06
- MAGEA2 (MAGE family member A2): MAGeCK neg score 2.92e-06
- TRPM2 (transient receptor potential cation channel subfamily M member 2): MAGeCK neg score 5.75e-06
- UBR4 (ubiquitin protein ligase E3 component n-recognin 4): MAGeCK neg score 9.67e-06
- ARMC7 (armadillo repeat containing 7): MAGeCK neg score 1.01e-05
- SNF8 (SNF8 subunit of ESCRT-II): MAGeCK neg score 1.46e-05
- MIDN (midnolin): MAGeCK neg score 1.59e-05
- PTBP1 (polypyrimidine tract binding protein 1): MAGeCK neg score 1.6e-05
- MTERF4 (mitochondrial transcription termination factor 4): MAGeCK neg score 1.7e-05
- ICAM1 (intercellular adhesion molecule 1): MAGeCK neg score 0.961
- IFNGR2 (interferon gamma receptor 2): MAGeCK neg score 0.997

Cells: K-562 (Chronic Myeloid Leukemia Cell Line)
Setup: NK cell exposure, 8 Days, NK (activated natural killer) cells 100.0 M
Phenotype: cell proliferation
